# PLK3

Organism: Homo sapiens
Source: Harmonizome dataset LINCS L1000 CMAP CRISPR Knockout Consensus Signatures
Set type: gene perturbation
Association: gene-gene associations by differential expression of gene A following perturbation of gene B
Measurement: gene expression by L1000 assay

polo-like kinase 3. Cytokine-inducible kinase is a putative serine/threonine kinase. CNK contains both a catalytic domain and a putative regulatory domain. It may play a role in regulation of cell cycle progression and tumorigenesis. [provided by RefSeq, Jul 2008] (NCBI Entrez Gene Database, 1263)

Increased expression (249):
KRT14, ANXA3, IGF2BP3, G0S2, HSPA1A, MAGEA3, CHAC1, CAV1, SERPINB2, BST2, PEG10, ASNS, SYNM, LSM5, CRYAB, CSRP2, NBPF10, HSPB8, AKAP8L, CXCL13, MN1, CCL20, CFD, LYPD1, CITED2,
SNAPC1, XIC, SERPINB8, KDM6A, DMTF1, RTN2, CDV3, KLHL41, MAGEA12, FBXL12, IFRD1, FABP4, LGALS3BP, PFN2, NIBAN1, ZNF423, DKK1, MMP2, MPDZ, ALDH1A3, MFAP4, NR4A2, CRABP2, ARMCX2, CREB1,
ADGRL2, TRIB3, FBN2, AKAP12, MNAT1, TTN, CHD7, CKM, IFI16, NIT1, HSPH1, PLK2, STC2, CXCL11, FOXF2, GOLGA8A, AURKB, JARID2, SLC39A6, PDGFC, TARS1, ACTA1, WARS1, NAV3, BMP2,
KCTD12, NPC1, PALLD, EGR1, SGCE, CXCR4, DDR2, PTGIS, UPP1, INPP4B, FIS1, PCTP, RND3, HBEGF, GRK5, ZFAND5, IL36G, ODC1, MET, NAV2, TNNC2, NUP50, UBE3B, SLC2A6, RBM39,
TPM2, ANXA1, ANKRD11, IFI27, CARD10, KPNB1, HNRNPH3, GSDME, TYMP, FZD2, H2BC5, AMOTL2, DLG1, SVIL, ADRB2, TNNC1, ENAH, SLC38A1, DDX3X, BHMT2, CAV2, HSPB1, PAFAH1B1, DST, PIK3CD,
AKR1B10, USP47, ZNF281, ARL4A, VWF, MYH2, CTSZ, KLK11, S100A12, CDK5RAP3, AKAP9, SS18, MYC, MYL2, TENT4A, TAX1BP1, NKTR, TRIB1, SELE, ANKRD1, AIM2, INHBE, TAGLN, LYST, FHL1,
PTHLH, HNRNPM, SPRR2B, MAGEA1, USP9X, AKAP17A, BHLHE40, BCAT1, ARG2, TMEM131L, BTN2A1, MIR22HG, COL6A1, TGIF1, FSTL1, IL1A, JMJD6, FRS2, GOLM1, MDK, ANO1, UBE2E3, NXF1, WSB1, PACSIN2,
CXCL10, CHTOP, PRNP, POGK, DPT, MAP1LC3B, ZNF804A, NCOA3, SAMD9, PLAGL2, KLF11, CEBPB, DDIT3, ZC3H13, XAF1, HSP90AA1, PNN, MDM2, GNG11, KTN1, FIP1L1, DNAJA1, DROSHA, ZEB1, ALDOB,
PLA1A, IFI44, DIP2C, FBN1, TGM1, RBM26, ASS1, PMM2, ZFPM2, CDA, NOD2, ABCF3, PIK3R4, UBA6, SON, IL6, GBP2, NFE2L1, TUG1, KIF14, MTX2, PPP2R5E, ZNF232, NES, TOB2,
FOXO1, WDR26, GPR88, SACS, TIMP3, FERMT2, STXBP2, PRR4, AP1S2, MATN2, CLGN, SMARCA4, SLC7A11, MCL1, MMP10, GOLGB1, GARS1, LAMB3, IFIT1, XCL1, CRCT1, CHEK1, DCHS1, HSPA9

Decreased expression (250):
MAP7, HOPX, FGFR3, LYN, EPCAM, SPINK2, QPCT, SERPINA1, LTF, PTPRN2, HS2ST1, GJA1, LSR, CXADR, LMO3, SPON1, AGR2, RAB25, CYB5A, NRGN, MT3, MAP3K5, CRIP2, FCGBP, MANSC1,
FABP7, TFF1, SPINT2, TSPAN13, LY75, AQP4, TGFBI, MMP7, HS3ST1, ADAM28, NEBL, H2AC25, RNF128, APLP2, CDH1, ASRGL1, ST14, CYBA, DNAJC12, WWOX, NDRG2, CRIP1, XYLT1, CDS1, GRIA2,
AMACR, CHI3L2, SLC5A6, SATB2, HBB, GFAP, SLC44A4, CXCL14, SSBP2, SORBS2, CHI3L1, SFTPA2, DLK1, CRYM, RUBCNL, PROM1, RETREG1, DIRAS3, CLCA1, LAT2, PAFAH1B3, SLC47A1, TCIM, ATP8A1, TFF3,
NID2, TESC, HEPH, TMT1A, CTSE, NPTX2, LGR5, AKAP7, CEACAM5, SLC4A4, SLC27A5, MEF2C, CA2, CXCL12, VCAM1, ZG16, GUCY2C, DTX4, DNAJA3, LAMP5, PECR, SMAGP, BHLHE41, NUDT11, FOXG1,
VAV3, SLC27A2, PON3, PIP5K1B, LY86, CDKN2C, RARRES1, FAM162A, NME4, ACSBG1, FA2H, SOSTDC1, EMX2, CAMK2N1, EPHA4, CHST1, SLC15A2, CLDN3, POLR2I, CD300A, IL20RA, NOX1, FXYD2, USH1C, ALDH1A1,
ADO, SERPINI1, EPHB2, CXCL2, VAMP8, SNAP25, CREB3L1, CACNA1D, CEP15, ENTPD3, MPC2, ENO1, SELENOF, COBL, TSPAN12, EIF5A, PADI2, STEAP1, LOC283683, GLB1L2, ERMP1, P4HTM, TCF4, ICA1, TCEAL1,
EPS8, MRPS2, PLXNC1, SH3YL1, KRT19, NPY1R, ITGAE, AMDHD2, GUCY1A1, MARCKSL1, C1orf115, COX7A2, CLTB, SLC39A8, NTRK2, PCSK1, ACYP2, BGN, APOC1, UGT2B28, KRT8, S100A8, PLPP3, SCARB1, KCND3,
ARSL, MGST2, ADAP1, FASN, CRAT, KCNS3, MUC2, C3, EMC7, RNASE1, ZNF226, SDC2, HMGB3, BCL11A, DHCR24, TMBIM4, BBOX1, HS3ST2, HMMR, RAPGEF5, CST6, SLC17A7, CLDN10, IDH2, SLC25A14,
GAL, SLC34A2, SLC46A3, BBLN, ARHGDIB, PSD3, CRYL1, ARF3, GLDC, MPC1, SEL1L3, CDH3, ENG, SIVA1, PMP2, SLC1A1, UCHL1, CTSK, ALDH1L1, AMH, PAMR1, RNASE6, HTRA1, COX5A, ECI1,
PTPRD, JAG2, LRBA, ADI1, DPP4, AHI1, ETFB, MAGT1, IRF6, ITM2A, LYZ, RAB20, HPCAL1, KCNE4, GATA3, MGAT4A, ASCL1, PNKP, CAPNS1, ACSL5, SPRED2, ACOX2, TOX3, HOXA10, DHCR7

Link: https://ncbi.nlm.nih.gov/gene/1263
